Gene set: CAMK2G knockdown 96h HEPG2
Species: Homo sapiens
Database: Enrichr library L1000 Kinase and GPCR Perturbations
Set type: genes differentially expressed after knockdown, knockout, mutation or overexpression of the named gene
Resource: https://clue.io/

Up-regulated or higher (300):
ABCC10, ABCD3, ACAD8, ACTL7B, ADAM22, AGGF1, ALLC, ALPI, ANGEL1, ANKMY1, AP4S1, AP5Z1, ARL15, ARPC2, ASCL3, ASIC2, ATG10, ATP1A2, ATP5PO, BAGE, BAIAP3, BCL2, BMP10, BRAP, BRINP2,
C11orf71, C13ORF41, C1RL, C22orf46P, C6, C6orf62, CACNA1B, CACNG3, CANT1, CAPN10, CATSPERZ, CBFA2T2, CBX6, CCDC40, CCT6B, CD209, CDC42EP1, CDK5R2, CDK5RAP3, CEP131, CES3, CHAT, CHRM3, CNOT8, COASY,
CPLANE2, CRB1, CRYBA4, CSTF2T, CTSD, CXXC4, CYP2C18, CYP2D6, DCHS2, DCLK2, DCTN5, DDN, DNAAF1, DNAH3, DNAI2, DPH5, DSTNP2, DTNA, DUSP2, DUX4L8, DYM, EFR3B, EIF3F, ELAC1, ELP6,
EPB41L5, EPN1, EPPIN, ERH, ERI3, EVI5, FABP2, FAM131A, FARS2, FBL, FBXO40, FBXO41, FCGR2A, FEM1C, FGD1, FGF23, FNDC8, FOXK2, G3BP1, GABRB2, GABRR2, GARS1, GCKR, GFRA2, GJD2,
GLP1R, GP1BB, GPR17, GPR3, GPR88, GPT, GRP, GRTP1, GSN-AS1, H1-1, H3C3, HAP1, HIF3A, HPS1, HS2ST1, HSD3B1, HSP90AB1, HYDIN, IL36R, INA, INSL3, IRS4, ITPK1, IZUMO4, KCNA2,
KCNA6, KCNE2, KCNJ5, KCNJ9, KCTD17, KHDRBS2, KLHL12, L3MBTL1, LCT, LENEP, LINC03124, LOC100131825, LOC100294145, LOC100506571, LRRC37A3, LY6G6E, MAP1A, MAP2, MAPKAPK5-AS1, MAT1A, MCF2L-AS1, MCM4, MCOLN3, MCPH1, MDM2,
MED31, MEP1A, MIER2, MINDY3, MIR600HG, MKRN3, MMACHC, MOG, MRPL39, MRPL4, MRPL44, MRPS11, MRPS12, MST1L, MTNR1A, MTO1, MTR, MTRF1, MUC16, MUC7, MX2, MYF5, MYH15, MYT1, NAA35,
NACA4P, NCAPH2, NDUFS3, NDUFS8, NDUFV1, NPY2R, NUDC, NUDT13, NUP160, OCLM, OR12D3, OTOF, OXLD1, P4HB, PACC1, PALB2, PAM16, PAQR3, PCDHB1, PCNX2, PDLIM5, PER3, PEX16, PHAF1, PHC3,
PIGB, PIK3R2, PIN1P1, PLA2G2E, PLAC4, PLCB1, PMVK, PPP2R2B, PRAMEF10, PRKACG, PRKAR2A, PRKCE, PRKG2, PRKX, PROSER1, R3HDM1, RAB26, RANBP17, RBM26, RBMXL2, RDH14, REG3A, RLBP1, RNF2, RPAIN,
RPS23, RPS3A, RPS6, RPS8, RRP1, RTCA, RWDD3, SDC2, SDHB, SH3BP4, SHC3, SI, SLC12A6, SLC24A2, SLC25A44, SLC38A3, SLC66A2, SLCO1B1, SLIT3, SNHG32, SNIP1, SPATA31C2, SPIDR, SPIN1, SPTBN5,
SREK1IP1, STAU1, SUZ12P1, SYN3, TAPT1, TARS2, TBXT, TF, TFCP2, THAP7, TM4SF5, TMA16, TMEM209, TMEM212, TMEM238L, TMEM53, TMSB4Y, TMT1A, TMX2, TNFSF18, TOX, TPD52L2, TRAPPC6A, TRAPPC9, TRIM52,
TRIM8, TRIP11, TRIT1, TSHZ2, TTC9, TUBGCP2, TYK2, UCN, UGT2B15, URB1, VPS33A, WSCD2, XPNPEP3, ZCCHC14, ZFAND6, ZIC4, ZMAT5, ZNF205-AS1, ZNF211, ZNF224, ZNF287, ZNF460, ZNF669, ZNRF4, ZSCAN2

Down-regulated or lower (300):
FAT1, TBX19, KCNK7, CLTB, KCTD9, TBC1D13, CACTIN, AIP, AHSP, POLD3, ALG12, PIMREG, ABCF3, LIMS2, ZNF862, MAFF, MPST, MATN4, OR5I1, CREBZF, MBD3, POU3F4, GJC1, BRCC3, UBE2A,
AKT2, ZNF672, LEFTY2, LDLR, CD3D, CSNK1G1, ORC6, RBMS2, COX8A, LILRA6, GSTCD, MBOAT2, KIFC1, S100A13, CREB3, CDK13, POLR3K, SAMD4A, IGHG1, CASC3, ANK1, SPOCK2, RABEP2, SRF, DAO,
PDCL, BBLN, MBNL1, C1QL1, LARP4B, RAB27A, OSM, FILIP1L, LMAN2L, TNFRSF9, BTBD2, CD28, KLHL28, TNK2, IRX5, RAB11FIP5, DPH2, THBD, MAT2A, ZNF507, LXN, SLC16A8, CBL, RAB8A, PLD1,
KLHL36, EPHA3, ZNF764, BMP3, CRY2, H4C1, NRF1, DGKE, RPS29, RGS7, BICDL1, DYNC1I2, BRD9, VGLL4, FAM66D, LOC157562, MATN3, REX1BD, PRCP, GRN, HLA-DOB, ZBTB39, SLC18A1, PRKAB2, LOC282997,
SEPTIN4, MCM10, MAPK8IP3, DEFB126, ING3, PRRC2B, OSBPL10, DES, SCAF11, ELP1, STAT5A, KLC2, CFL1, RNF128, MAFK, DPP4, ABCB6, SPTA1, KRT36, CLEC4M, PGBD5, INHBA, NUS1P3, ATXN7L1, ZBED5,
ZNF207, LRP10, AP2A2, ALK, SEMA4A, SLC19A1, DGKZ, AEBP1, DCP1A, YES1, QPCTL, ZNF467, ZNF385D, CETN1, POLD1, TXNRD1, NUP188, MAP7D3, RACGAP1, MAP2K3, MEPCE, FPR1, KPNA1, GYS1, HS3ST3B1,
C1orf159, TMCC2, PXDN, LRP8, VPS13D, POLR2J, NISCH, TMEM109, CDR2L, TUBA8, FPR2, OR1A1, TINF2, DRC4, C1QTNF1, PTPN12, ARFRP1, LINC00260, NUMA1, ADAM10, MAS1, ZBTB20, PSPN, LINC02249, MELTF,
SH3BGRL3, SMAD5, TMEM43, KCNA5, TM2D1, KRT23, ZNF37BP, HSPA8, SNTA1, MAP2K4, PRDM5, GUCA1B, RPN1, CYTH1, RCE1, USP24, PSMD2, CYP7B1, APAF1, STK38, ASMT, IQSEC3, CROCCP2, CDHR1, ADGRE5,
MAP1LC3B, SOCS3, COLEC10, NAALADL1, MLH1, CEMIP, TRPM3, CAMTA1, TBX4, CHRNG, TOX4, CYTH3, TMEM50A, MANBA, CAMSAP1, IL18R1, BIN1, ZNF536, LMX1B, CD79A, PIK3R5, SIX2, NEU2, ZNF142, RRM1,
PTGIR, WWC3, ITGB5, NUCB2, C5AR1, MATN1, ACOT9, ALG3, MAP4K5, LEPROT, FOXO3, PTPN1, WNT2B, HLA-DPB1, DCAF16, SLC5A2, ZNF263, ERO1A, OR10C1, PIK3CB, XIAP, SSH1, ARMC8, SFI1, MOB1A,
FAAH, BRF1, WDR74, OCEL1, SEC24A, FOXN2, PPP2R5A, MAN1B1, SCN1B, EEF1G, SLC16A4, H3C6, LRCH1, BUB1, TMEM51, PIK3C2A, HERC3, URGCP, ARHGAP11A, NRP2, ATP10A, KIR2DL2, TEX10, CCN2, STARD8,
BDKRB2, PLOD3, CDKN2B, RXRB, SQSTM1, FURIN, ELF4, VCX2, DNAJC3, C3orf52, PHLPP2, PIAS1, IGF1R, ALOXE3, SNORA21, RRP9, SP140, MIOS, PKNOX1, CEMIP2, ZNF586, ZFYVE21, GALNT7, QSER1, ELAVL3
